Silenced gene: KLHL24
Species: Homo sapiens
Database: CM4AI KOLF21J CRISPRi Gene Perturbation Atlas, Harmonizome

Up-regulated genes (217):
ZNF225, FXR1, MORF4L2, SMYD5, EEF2KMT, GPR22, CCDC9B, LPA, PLAAT4, MOGAT3, DMRTB1, TGM6, CYP2E1, GPM6B, FBXL20, COL15A1, KDM4A, TBX1, LRRC71, LHX6, STAC, CCN5, UBE2U, ATP13A4, KCNK18,
JOSD1, DNAJB13, FERRY3, DHX34, MCCD1, SLC37A2, MEIG1, LOXHD1, EFCAB12, GALNTL5, ITGB7, TRPC7, SLC22A16, NACA, VSX1, CD274, NKPD1, MAGEA12, NEU4, UNC45B, MYMK, CD28, BCL2L11, PCDHA7, SLC12A3,
LRRC3, CIROZ, HIPK4, CSNK2B, PRKCD, MIA, ZGPAT, CAP1, MAP3K7, GPR171, PRM1, GPAT2, ATOH1, UTS2, MTAP, TMEM126A, C20orf202, MAPRE3, GLT6D1, AKAIN1, THRAP3, LRRN4CL, CLEC18A, AMHR2, ZC3H12D,
KASH5, CARD11, ALDH3A1, FBN3, MPZL2, ASTL, TMEM31, ECD, ZNF746, GPR85, CD48, AICDA, SERINC4, GRM6, POF1B, NOVA1, FOLR1, DIRAS2, B4GALT6, FAM9B, C3orf80, PIR, TXNDC17, CD22, PDE6C,
CHCT1, HORMAD1, LMNTD1, MYOM2, SERPINA11, ZC3HC1, TAF7L, SEL1L2, ASCL1, STEAP1B, CYP4F12, DNAH12, ADGRG3, KLRG1, FGF3, DDTL, TCHH, ZNF441, EDDM3A, NWD2, CTRL, PNLDC1, DENND2A, KCNT1, CCR1,
VCL, KLK3, GNGT2, HTR3C, ANXA13, FAM177B, TPTE, KLHL1, TM4SF1, CYP3A4, TENT5C, PI16, TRIM77, CLEC4D, TNFSF18, LBH, NXPH4, SOWAHB, SLC17A1, TCP11, DPYSL5, IRGQ, KCNH2, CHRFAM7A, FKBP1C,
CHRNA6, ZAN, PSMA8, LY96, C2orf66, TGM3, DIRAS3, NXPE1, BLVRB, DPP8, TM4SF4, CHST5, P2RX6, PPP2R5A, KLK12, SCGB1A1, GPR4, HAVCR1, PLA1A, ZNF831, AKR7L, GOLGA7, P2RX4, ACTG1, KCNS1,
TLDC2, BMX, MBD3L3, CALML6, CAPN14, PRRX1, CIMIP2B, DMP1, ABCB11, CNTN6, CALHM5, THSD8, H2BW1, HSD3B2, C13orf46, LPCAT2, GH1, APAF1, SPDEF, NUPR1, MRPL57, HPR, PCBD1, RP2, COX6A2,
ACR, TMEM156, SACK1A, CMTM5, OTUD6A, MPP4, SLITRK6, GOLGA8H, GIPC3, CDSN, ADAM7, CCL3L3, LENEP, ZNF787, ZSCAN5B, OCSTAMP, TRIM75
